Organism: Homo sapiens
Source: Enrichr library LINCS L1000 Chem Pert
Set type: genes differentially expressed after treatment with a drug or compound
Resource: https://clue.io/

Up-regulated or higher (88):
- AASS (aminoadipate-semialdehyde synthase)
- ABCA5 (ATP binding cassette subfamily A member 5)
- ACSBG1 (acyl-CoA synthetase bubblegum family member 1)
- ACTG1 (actin gamma 1)
- ADAP2 (ArfGAP with dual PH domains 2)
- ADH5 (alcohol dehydrogenase 5 (class III), chi polypeptide)
- ADRA2A (adrenoceptor alpha 2A)
- AK2 (adenylate kinase 2)
- AKR1B1 (aldo-keto reductase family 1 member B)
- ALG12 (ALG12 alpha-1,6-mannosyltransferase)
- AMDHD2 (amidohydrolase domain containing 2)
- ANKRA2 (ankyrin repeat family A member 2)
- AP1M2 (adaptor related protein complex 1 subunit mu 2)
- APOE (apolipoprotein E)
- AQP1 (aquaporin 1 (Colton blood group))
- ARHGAP28 (Rho GTPase activating protein 28)
- ARHGAP33 (Rho GTPase activating protein 33)
- ARHGAP35 (Rho GTPase activating protein 35)
- ASIC2 (acid sensing ion channel subunit 2)
- ATG9A (autophagy related 9A)
- ATP11A (ATPase phospholipid transporting 11A)
- ATP2B3 (ATPase plasma membrane Ca2+ transporting 3)
- ATP2C1 (ATPase secretory pathway Ca2+ transporting 1)
- BAP1 (BRCA1 associated deubiquitinase 1)
- BCLAF1 (BCL2 associated transcription factor 1)
- BRD3OS (BRD3 opposite strand)
- C1QA (complement C1q A chain)
- C1QB (complement C1q B chain)
- CACNG4 (calcium voltage-gated channel auxiliary subunit gamma 4)
- CACNG5 (calcium voltage-gated channel auxiliary subunit gamma 5)
- CARMIL1 (capping protein regulator and myosin 1 linker 1)
- CCL17 (C-C motif chemokine ligand 17)
- CCR9 (C-C motif chemokine receptor 9)
- CDC40 (cell division cycle 40)
- CDHR1 (cadherin related family member 1)
- CENPS (centromere protein S)
- CEP72 (centrosomal protein 72)
- CEP76 (centrosomal protein 76)
- CPD (carboxypeptidase D)
- CREB3L1 (cAMP responsive element binding protein 3 like 1)
- DDIT4 (DNA damage inducible transcript 4)
- DGCR11 (DiGeorge syndrome critical region gene 11)
- DSG2 (desmoglein 2)
- DUSP5 (dual specificity phosphatase 5)
- EN1 (engrailed homeobox 1)
- EPS8L1 (EPS8 signaling adaptor L1)
- ERLIN1 (ER lipid raft associated 1)
- FAM149B1 (family with sequence similarity 149 member B1)
- FAM153A (family with sequence similarity 153 member A)
- FBLN1 (fibulin 1)
- FDFT1 (farnesyl-diphosphate farnesyltransferase 1)
- FOXC2 (forkhead box C2)
- GABRB3 (gamma-aminobutyric acid type A receptor subunit beta3)
- GAS2 (growth arrest specific 2)
- GPR22 (G protein-coupled receptor 22)
- GRM4 (glutamate metabotropic receptor 4)
- GYS1 (glycogen synthase 1)
- HNF4G (hepatocyte nuclear factor 4 gamma)
- HNRNPAB (heterogeneous nuclear ribonucleoprotein A/B)
- HOMER2 (homer scaffold protein 2)
- HSPG2 (heparan sulfate proteoglycan 2)
- IGKC (immunoglobulin kappa constant)
- INTS3 (integrator complex subunit 3)
- JPT2 (Jupiter microtubule associated homolog 2)
- KBTBD2 (kelch repeat and BTB domain containing 2)
- KCNMA1 (potassium calcium-activated channel subfamily M alpha 1)
- KIF2C (kinesin family member 2C)
- LAP3 (leucine aminopeptidase 3)
- MARS1 (methionyl-tRNA synthetase 1)
- MYO1F (myosin IF)
- NABP1 (nucleic acid binding protein 1)
- NALF1 (NALCN channel auxiliary factor 1)
- NFATC3 (nuclear factor of activated T cells 3)
- NUDT21 (nudix hydrolase 21)
- PAX4 (paired box 4)
- PLCE1 (phospholipase C epsilon 1)
- PRR7 (proline rich 7, synaptic)
- PWP1 (PWP1 homolog, endonuclein)
- RAC2 (Rac family small GTPase 2)
- REEP5 (receptor accessory protein 5)
- SH3BP5 (SH3 domain binding protein 5)
- SMC1A (structural maintenance of chromosomes 1A)
- STUM (stum, mechanosensory transduction mediator homolog)
- TCERG1 (transcription elongation regulator 1)
- TMCC1 (transmembrane and coiled-coil domain family 1)
- UBQLN2 (ubiquilin 2)
- UTP14A (UTP14A small subunit processome component)
- YME1L1 (YME1 like 1 ATPase)

Down-regulated or lower (21):
TP53BP1 AP3S2 SKIC2 NUS1P3 BABAM2 CLINT1 RASGRF1 TGM1 EDNRA FGFR3 RETREG2 DDX3X LHCGR DCTN5 HSPH1 MELK COPB2 CYB5B MAPKAPK2 GADD45A OXCT1

Gene set: CPC006 HT29 6H-ym-155-0.31
